# SGK1 KO MOUSE GSE43956 SAMPLE 1536

Organism: Mus musculus
Source: KEA3, kinase perturbations GEO library
Content: genes that change after a single kinase is perturbed (GEO study)

Genes (259):
1110038B12Rik, 1200015M12Rik, Zfas1, 2410006H16Rik, Rtraf, Selenoh, 3930401B19Rik, A130040M12Rik, Coxfa4l3, Acadl, Aco2, Actg1, Adprm, Aimp1, Arf1, Arid5a, Asnsd1, Atf4, Atp10d, Atp5f1d, AW112010, B2m, Bach2, BC094435, Bhlhe40,
Birc2, Btg1, H2-T11-ps, Calu, Ccnd2, Ccni, Ccr7, Cd28, Cd5, Cd53, Cdkn2d, Chmp4b, Chp1, Cldn25, Clk1, Cndp2, Cnn2, Copb1, Copb2, Cope, Cox7a2l, Crbn, Crip1, Crispld2, Ctss,
Cyfip2, Cytip, Dap, Dazap2, Ddit4, Dgat1, Dusp11, Dusp2, E430024C06RIK, Eef1b2, Eef2, Eif1, Eif3a, Eif3f, Eif4a2, Eif4ebp1, Emb, Ermn, Ero1a, Fau, Flot1, Fos, Fth1, Ftl1, Ftl2-ps,
Fyb1, Tbrg1, Gabarap, Gabarapl1, Gas5, Gatm, Gdi2, Gem, Gimap1, Glod4, Glud1, Gm10269, Gm10335, Gm10709, Gm12481, Gm12508, Ubb-ps, GM19558, GM2397, Gm5643, Gnai2, Gnpda2, Golga7, Gpr18, Gpr65,
Gpx4, Gramd1a, H2-D1, H2-K1, H2-L, Hif1a, Hk2, Hmgn1, Hnrnpul1, Icos, Ifi27l2a, Igfbp7, Il17a, Il2rg, Il7r, Immp1l, Itm2b, Itm2c, Kdelr1, Kdelr2, Klhl6, Klrc1, Krtcap2, LOC100044627, LOC100503055,
Lpxn, Lum, Ly6c1, Ly6e, Ly6a, Malat1, Man1a, Mdfic, Mfhas1, Mpc1, Myl12b, Naca, Ndufa13, Ndufa6, Nfkbia, Nop53, Npc2, Nrn1, Nsa2, Odc1, Ostc, Pabpc1, Paip2, Park7, Pcbp2,
Pde3b, Pdpn, Perp, Pold4, Ppp1cc, Prdx2, Prdx5, Procr, Prr13, Psenen, Rabac1, Rabggtb, Rac2, Ramp3, Ranbp9, Rhog, Rhoq, Rnaset2b, Rnh1, Rpl10a, Rpl17, Rpl17-ps10, Rpl18, Rpl18a, Rpl22,
Rpl22l1, Rpl23, Rpl23a, Rpl24, Rpl28, Rpl31-ps12, Rpl36a, Rpl37a, Rpl4, Rpl6, Rplp1, Rps14, Rps15, Rps23, Rps26, Rps27rt, Rps5, Rps7, Samhd1, Sar1a, Saraf, Sat1, Satb1, Sdf2, Sec13,
Sec22b, Sec23a, Selenop, Selenos, Selenow, Selplg, Serp1, Serpinb6b, Sfr1, Sh3glb1, Slc15a3, Smim3, Smox, Snhg1, Snhg12, Snhg6, Snhg8, Snrnp27, Socs3, Sra1, Ssr3, Stk17b, Surf4, Tbca, Tceal9,
Tg, Timp1, Tmed3, Tmed9, Tmem123, Tmem131, Tmem256, Tmem263, Tnip1, Traf1, Trav9d-3, Trp53inp1, Tspan13, Tspo, Ttc39c, Tubb5, Tubb2b, Txnip, Uba52, Ubald2, Ube2c, Ube2d3, Uimc1, Uqcrh, Vim,
Vkorc1, Vps28, Wdr1, Wnk1, Ypel3, Zfand6, Zfp52, Zfp622, Zkscan17
